# LJP006 MCF10A 3H-AT-7519-0.12

Organism: Homo sapiens
Source: Enrichr library LINCS L1000 Chem Pert
Set type: genes differentially expressed after treatment with a drug or compound
Resource: https://clue.io/

Up-regulated or higher (24):
- AKR1C1 (aldo-keto reductase family 1 member C1)
- ANXA1 (annexin A1)
- BANK1 (B cell scaffold protein with ankyrin repeats 1)
- CCN2 (cellular communication network factor 2)
- CD44 (CD44 molecule (IN blood group))
- CHI3L2 (chitinase 3 like 2)
- CRLF1 (cytokine receptor like factor 1)
- EGR1 (early growth response 1)
- EPCAM (epithelial cell adhesion molecule)
- ERAP2 (endoplasmic reticulum aminopeptidase 2)
- F3 (coagulation factor III, tissue factor)
- GPX3 (glutathione peroxidase 3)
- MAOB (monoamine oxidase B)
- MAP1B (microtubule associated protein 1B)
- PAPSS1 (3'-phosphoadenosine 5'-phosphosulfate synthase 1)
- PGK1 (phosphoglycerate kinase 1)
- RAB11FIP1 (RAB11 family interacting protein 1)
- RGS10 (regulator of G protein signaling 10)
- SFN (stratifin)
- SOX9 (SRY-box transcription factor 9)
- SSBP2 (single stranded DNA binding protein 2)
- ST6GALNAC2 (ST6 N-acetylgalactosaminide alpha-2,6-sialyltransferase 2)
- TFPI2 (tissue factor pathway inhibitor 2)
- TUBB6 (tubulin beta 6 class V)

Down-regulated or lower (36):
- GNG11 (G protein subunit gamma 11)
- SPP1 (secreted phosphoprotein 1)
- MICALL1 (MICAL like 1)
- GZMB (granzyme B)
- PLXNC1 (plexin C1)
- JCHAIN (joining chain of multimeric IgA and IgM)
- TLCD3A (TLC domain containing 3A)
- IGL (immunoglobulin lambda locus)
- MYB (MYB proto-oncogene, transcription factor)
- WIPF1 (WAS/WASL interacting protein family member 1)
- SH3BP4 (SH3 domain binding protein 4)
- CHST12 (carbohydrate sulfotransferase 12)
- PGGHG (protein-glucosylgalactosylhydroxylysine glucosidase)
- GSDME (gasdermin E)
- SNAP25 (synaptosome associated protein 25)
- GRB7 (growth factor receptor bound protein 7)
- CEP15 (centrosomal protein 15)
- CBR3 (carbonyl reductase 3)
- BASP1 (brain abundant membrane attached signal protein 1)
- GUSBP11 (GUSB pseudogene 11)
- TGFBR3 (transforming growth factor beta receptor 3)
- HOPX (HOP homeobox)
- ZNF395 (zinc finger protein 395)
- TBC1D31 (TBC1 domain family member 31)
- CCNE2 (cyclin E2)
- PTGIS (prostaglandin I2 synthase)
- VAV3 (vav guanine nucleotide exchange factor 3)
- RUNX3 (RUNX family transcription factor 3)
- AAK1 (AP2 associated kinase 1)
- SLC38A1 (solute carrier family 38 member 1)
- PTGER4 (prostaglandin E receptor 4)
- MTERF3 (mitochondrial transcription termination factor 3)
- ZFP36L2 (ZFP36 like 2 zinc finger CCCH-type)
- IGHM (immunoglobulin heavy constant mu)
- NEFL (neurofilament light chain)
- TNFSF4 (TNF superfamily member 4)
